EPZ6438 KARPAS-422 GSE62056
Homo sapiens, Enrichr library RNA-Seq Disease Gene and Drug Signatures from GEO

Study: GSE62056
Set type: genes differentially expressed between conditions of a GEO RNA-seq study
Resource: http://www.ncbi.nlm.nih.gov/geo/

Up-regulated or higher (498):
NLRP4, OAS1, FCRL3, RIPOR2, USP18, NT5C3A, MT-ND1, LENG8, PILRB, HCLS1, PPP2R1A, IFI44L, FOXO1, TRIM5, SLC9A1, HLA-E, IFITM1, CLUH, IGKC, MT-CYB, TLN1, PPM1K, FURIN, BST2, POLD4,
GOLGA8B, SRSF2, SNRNP70, PDIA4, NUP210, DTX1, HMGA1, ITGB7, DCAF7, AP1G2, RPL18A, NLGN4X, PLD4, RPS28, FNDC1, MAT2A, EIF2AK2, PARP12, MX2, MX1, CYP51A1, IGHG1, ATOSA, IGKV2-28, FKBP4,
OAS2, HSPA8, PPIA, CARMIL3, MLLT6, TRIM8, INTS3, RASSF2, SAMD9, MYL6, SYVN1, SNRNP200, PHKA2, DNAJA1, DEF8, PICALM, PARP14, GRN, CCT5, LGALS3BP, CD37, FGD2, UBA7, SRSF5, ARHGAP26,
SMG7, PSAP, ABR, MT-ATP6, ARLN, LPP, LIMD2, SESN3, ABCA7, DBNL, HNRNPR, APEH, SREBF2, MAGEF1, TUBB, IFI27, CDC37, YBX1, MT-ND6, TPM3, PITX1, MLF2, PNRC2, HLA-DRA, TMEM123,
PNKD, SHISA5, BTG2, CYBC1, IFIT2, AHSA2P, EIF5A, DHX58, ACO2, POLD2, DCTN1, RBM6, TOP1, METAP2, SLC35E2B, MLEC, EZR, GRAMD1B, TTC7A, SETDB2, NUCLEOLIN, MS4A1, RHOBTB2, PSMB9, SAMD9L,
RERE, UBB, JCHAIN, PNP, CNP, TRIM25, ATP13A1, CMTR1, SQLE, ST6GAL1, FADS2, MYD88, ZC3H12D, HLA-B, MT-ND4L, SLC41A1, ITPKB, SRCAP, LSS, MAP4K1, MGLL, AP2M1, FASN, IRAG2, ODC1,
MSMO1, AKT1, ZNFX1, NAGK, ZDHHC23, FBXO41, SNN, SRSF6, GGA2, MTURN, TRANK1, NAPA, IFI35, LDLR, TMSB10, HSH2D, MAPRE2, RNF144B, SP100, OGFR, ADAR, INSIG1, MVB12A, PBX2, MT-ND4,
MXD4, MYO9B, UCP2, DDX60, PSMD2, HMGCR, HLA-A, TSPAN3, RIGI, TUBB3, SRRM2, SPRED2, PTPN18, STAT2, MT-ND2, PPA1, PFN1, OSBPL9, MAGED1, ADI1, MT2A, RAPGEF1, STAT3, HMGCS1, STX7,
ARPC5, RASGRP3, SAMD4A, DYNLL2, PECAM1, CMPK2, SERF2, SCAMP5, ENO1, UBTF, ACTR2, ACTG1, PHF11, PNPT1, MCL1, HELZ2, TAS1R3, HNRNPA2B1, TNS3, NADSYN1, AFF3, RGS13, SCAF4, CHD3, SMCHD1,
GBA2, SRRT, SLC6A16, TRIM56, SLC5A3, SORL1, IFIT1, TP53INP1, EIF3C, VCP, ENTPD4, DDX17, CIITA, MT-ND3, GCH1, OS9, MT1X, FAM43A, SLA, DYNC1H1, TMEM259, GPI, FUS, SERPINA9, MPRIP,
BAZ1A, BTK, AHSA1, SMARCA4, IFI44, CLSTN1, PSMB8, FCRL2, TUBB4B, FTL, LGALS9, PRR13, ELL3, PLSCR1, JUND, APEX1, GNAS, DHCR24, SHFL, RAN, SMARCC1, MYBBP1A, SYNE2, FDFT1, PPP2R5C,
NOP56, AKT2, SIAH2, SCD, ZNF106, CCNL2, RALGPS2, XPNPEP1, KHSRP, HSP90B1, SF3B1, CTBP1, LAMP3, ACTN4, TNK2, RPL13, REC8, RNF31, CAB39L, RSAD2, TRIM21, PPP1CC, PSME1, ISG15, RPS27,
SIGLEC10, RPL29, TRIM14, HNRNPUL1, NCOA3, SEL1L3, FCHSD2, CNR1, YWHAZ, MT-CO1, SPTLC2, DDX24, CD164, XAF1, ARHGAP30, PML, OAS3, STAT6, TAP2, PHF6, IRF7, UNC93B1, BCL7A, SP110, NAPSB,
MIF, TYK2, INTS1, ARAP1, UBC, CCDC88B, CTTN, GCN1, DYRK2, MYH9, OASL, ILDR2, LDHA, HLA-DPA1, EIF4A2, SRSF1, BACH2, TLE5, IRF9, FADS1, ACIN1, DCAF8, TMEM131L, PCBP1, CDV3,
ACAT2, STAT1, GMIP, ALDOA, PRMT5, DCAF12, MT-CO3, ARPC3, BLCAP, REPIN1, CD74, HERC6, TRAM2, CAPN1, SPIB, USF1, TNNI1, ARHGAP4, SCAP, MBP, LAP3, LOXL2, HSPH1, SP140, HSP90AA1,
IDI1, UBA1, RPL28, RNF213, CFL1, IFIT3, UGGT1, ISG20, ABCC5, AMFR, IKZF3, SPOCK2, RPS11, MT-CO2, MYBPH, GNB3, CNN2, L3MBTL4, IFI6, HLA-DPB1, TAP1, MT-ND5, PYGB, ALOX5, IDH2,
POU2F2, RASSF6, DCN, SLC12A2, MSL3, ADCY7, CCT3, EIF4G2, DHCR7, UBE2L6, HSPA5, DDX5, NUGGC, ARHGEF2, FABP5, RFX5, MOB1A, EPSTI1, USP7, IRF8, DUSP4, ATM, EWSR1, ACLY, NONO,
BCL2, TRIM69, RPS19, ANAPC5, LCP1, DGLUCY, SOX9, BLTP2, MSI2, MYO1G, PRPF8, TMT1A, ELMO1, WNT5A, PSME2, HLA-C, JUP, ZC3HAV1, FDPS, SAMHD1, TPI1, PRDX1, SLC25A1, GORASP1, PARP10,
RBCK1, GRINA, PPP1R9B, ACADM, NCKAP1L, HNRNPA3, CREBZF, HSP90AB1, DDX39B, HERC1, ACSL5, IRAK1, CCDC88A, RABGAP1L, WDR6, POU2AF1, JADE2, PKM, ABLIM1, TUBA1A, CALR, PARP1, DTX3L, TAPBP, GNAI2,
DDB1, DDX60L, ACTB, NCF1, KLF13, TRIM22, RFTN1, PABPC1, LRIG1, CDK5RAP3, TTLL3, MAPKAPK2, LHFPL2, CLMN, U2AF2, IFI16, WBP1, PABPN1, BCL6, TUBA1B, EIF3B, VPS39, B2M

Down-regulated or lower (496):
ABI2, AC010970, ACAP2, ACTR10, AFTPH, AGO2, AKNA, ANAPC16, ANKRD13A, ANKRD28, ANP32B, ANP32E, ARHGAP11A, ARHGDIB, ARPC5L, ASAP1, ASNS, ASPM, ATAD2, ATF4, ATF5, ATP11B, ATP13A3, ATP5F1A, ATXN2L,
BAZ1B, BBX, BCAS4, BCAT1, BCLAF1, BCOR, BIRC5, BIRC6, BNIP2, BOD1L1, BPNT1, BPTF, BRAF, BRCA1, BRD4, BTBD1, BTF3, BUB1, BUD31, C11orf58, C12orf75, CARS1, CBFA2T2, CBL, CBLB,
CBX4, CBX5, CCAR1, CCP110, CCPG1, CCT4, CCT8, CD180, CD19, CD22, CD24, CD79A, CDC42SE2, CDC45, CDCA5, CDK1, CDK14, CEBPB, CEBPG, CENPE, CENPF, CEP170, CEP350, CEP57, CGGBP1,
CHAC1, CHD1, CHD9, CKAP5, CKS1B, CLASP1, CLASP2, CLIC4, CLTC, CNBP, CNIH1, CNTRL, CREBBP, CRTC3, CRYBG1, CSNK2A1, CTCF, CYFIP2, DCK, DCP2, DDIT3, DDIT4, DDX21, DDX3X, DEK,
DIP2B, DLD, DNAJC10, DNAJC15, DOCK11, DOK3, DRAM2, DST, DUT, DYRK1A, E2F1, EBF1, EDEM1, EEF1B2, EEF1G, EEF2, EGR1, EIF1, EIF2S2, EIF3A, EIF3L, EIF4B, EIF4E, EIF4H, EPRS1,
ERBIN, ERP29, ETS1, ETV5, FAM167A, FAM168B, FAM78A, FANCI, FCF1, FCGR2B, FCRLA, FCRLB, FIP1L1, FNBP1, FTH1, FYN, FYTTD1, GALNT1, GAPDH, GARS1, GDI2, GEN1, GFPT1, GGNBP2, GHITM,
GLS, GNA13, GNG2, GOT1, GPR18, GPT2, GRB2, GRK2, GSK3B, GSPT1, GTF2A1, H2AZ1, HACD2, HAX1, HECA, HEG1, HLCS, HLTF, HMGB1, HMGB2, HMGN1, HMGN2, HNRNPA1, HNRNPC, HNRNPF,
HNRNPH3, HNRNPK, HNRNPLL, HSD17B12, HSPA9, HSPD1, HUWE1, IARS1, INIP, ITGB1, ITGB2, JAKMIP2, JMJD1C, JUNB, KCMF1, KDM6B, KIF2C, KIF5B, KLF12, KMT2C, KPNA1, KPNA2, KPNA4, KTN1, LANCL1,
LARS1, LDHB, LONP1, LPGAT1, LRRC58, LSM14A, LTA, LUC7L2, MAP1LC3B, MAP2K6, MAPK10, MARS1, MATR3, MBNL1, MCM3, MCM6, MCM7, MED1, MEF2A, MEF2B, MEF2C, METAP1, MFHAS1, MGA, MIA2,
MIDEAS, MIS18BP1, MKI67, MKNK2, MOB3A, MTHFD1L, MTHFD2, MTPN, MTX3, MYBL1, MYO9A, NAP1L1, NARS1, NCAPD2, NCAPG, NCOA7, NCOR2, NEMP1, NF1, NFE2L1, NIBAN1, NIN, NPM1, NR3C1, NSD1,
NSD2, NSD3, NUDT21, NUF2, OAZ1, OCIAD1, OGFRL1, OSBPL8, PAFAH1B1, PAG1, PAICS, PANK3, PAPOLA, PAX5, PCF11, PCK2, PCM1, PCNA, PCNX1, PDS5A, PHIP, PLAGL2, PLCXD1, PLEK, PLEKHA2,
PLEKHA5, PLIN2, PLK4, PLRG1, PMAIP1, PPIG, PPP1CB, PPP1R18, PPP2R5E, PPP4R2, PPP4R3A, PRELID3B, PRKACB, PRKAR1A, PRKCD, PRKDC, PROSER1, PRRC2C, PSAT1, PSIP1, PSMD14, PTAFR, PTBP1, PTBP3, PTEN,
PTPN6, PTPRC, PUM2, PXK, RAB11FIP1, RAB14, RAB3GAP1, RACK1, RAD21, RAP1GDS1, RASGRP1, RB1, RBBP6, RBM4, RBMX, RCC2, REV3L, RFC3, RFFL, RGS16, RGS19, RHOA, RIC1, RMND5A, RNF145,
RNF187, RNF19B, RNPS1, RO60, ROCK1, RPL10, RPL11, RPL13A, RPL15, RPL17, RPL19, RPL22, RPL23, RPL24, RPL26, RPL27, RPL3, RPL32, RPL34, RPL35A, RPL36A, RPL39L, RPL4, RPL5, RPL6,
RPL7, RPL7A, RPL8, RPL9, RPL9P8, RPLP0, RPS12, RPS14, RPS15A, RPS16, RPS17, RPS18, RPS2, RPS20, RPS23, RPS27A, RPS3, RPS3A, RPS4X, RPS6, RPS7, RPS8, RPSA, RRM1, RSL24D1,
RTN3, RUMY1, RUMY2, S1PR2, SAFB, SARS1, SCRN1, SEL1L, SENP1, SERINC3, SERPINB9, SESN2, SETD2, SETD7, SETX, SFPQ, SHMT2, SIK2, SIRT1, SLC16A1, SLC16A6, SLC1A5, SLC25A24, SLC38A1, SLC38A2,
SLC39A8, SLC39A9, SLC3A2, SLC43A1, SLC7A1, SLC7A11, SLC7A5, SLCO3A1, SLF2, SLTM, SMAD2, SMARCA5, SMC3, SMC4, SMIM14, SNAPC1, SNX25, SOCS4, SOCS7, SOS1, SOS2, SPX, SRSF10, SRSF11, SSRP1,
STIM2, STK17B, STK39, STMN1, STRN, STT3B, SUPT16H, SUPT6H, SUZ12, SYF2, TACC1, TAF15, TARS1, TASOR, TBPL1, TCEA1, TCF3, TGOLN2, THAP12, TIFA, TLR10, TMBIM6, TMED10, TMED8, TMEM156,
TMPO, TMSB4X, TNF, TNFRSF10B, TOP2A, TOPBP1, TOR3A, TPM4, TPT1, TRA2B, TRIB2, TRIB3, TSC22D3, TUBE1, TXNIP, UBA2, UBE2H, UBE2S, UBE3A, UBR4, UBR5, USP22, USP24, USP34, USP47,
VGLL4, WAC, WARS1, WDR19, WDR33, WEE1, WNK1, XBP1, XPOT, XRCC6, YARS1, YTHDC1, YWHAE, YY1, ZBED3, ZC3H11A, ZFP91, ZMYM2, ZNF609, ZNF638, ZNF770
